K562 SRT3025 HCL 1ΜM 24H
Homo sapiens, Enrichr library Sciplex Drug Perturbation Signatures 2025

Set type: genes differentially expressed after treatment with a drug or compound
Resource: https://jaspar.elixir.no/

Up-regulated or higher (498):
AARS1, ABCA3, ACIN1, ACSM3, ACTR10, ACTR3C, ADAMTS14, ADAMTS6, ADD3, ADGRV1, AFF1, AFF4, AFG2A, AKAP8, AMOTL1, ANAPC16, ANKRD11, ANO6, AP1S2, APPBP2, APTX, ARAP1, ARFGEF2, ARHGAP12, ARHGAP15,
ARHGAP17, ARHGAP24, ARID1A, ARIH2, ARL15, ARL8B, ATP2A3, ATP6V1A, ATP9A, AVL9, B3GAT3, BAHD1, BAIAP2L1, BAZ1B, BCAS3, BCAS4, BCR, BIRC6, BLM, BMPR2, BNIP2, BPTF, BTAF1, BTBD9, BZW2,
CALN1, CAPZA2, CAPZB, CARM1, CBFA2T2, CCSAP, CCSER1, CD99L2, CDC27, CDK19, CDKAL1, CELF1, CENPP, CEP20, CEP83, CHAF1A, CHD6, CHPT1, CHSY1, CHURC1, CLASP1, CLDN3, CLIC4, CLNS1A, CLSTN1,
CLYBL, CMIP, CMSS1, CMTM6, CNOT4, CNST, CNTNAP2, COG5, COLGALT1, COPB2, CORO1C, COX5A, COX5B, COX6A1, COX7A2, COX7C, CPSF4, CRADD, CREM, CSNK2A2, CST3, CUX1, CYRIB, DAAM1, DAG1,
DAPK1, DBF4, DCAF6, DCAKD, DCDC2, DCTN5, DDX10, DDX17, DDX39B, DDX50, DDX6, DENND1A, DGKH, DIP2A, DLG5, DLK1, DMD, DMXL1, DNAJB1, DNAJC1, DNAJC6, DPP9, DSCAM, DSPP, DYNC2I1,
E2F3, EHBP1, EIF3H, ELP4, EML4, EMP2, ENOSF1, EPB41L2, EPHA4, ERBIN, ERC1, ESYT2, ETF1, EXOC1, EXOC4, EXOC6, EXOSC10, FADS2, FAF1, FAM13A, FAM193A, FAM222B, FAM53C, FANCA, FBXO34,
FBXW11, FBXW7, FBXW8, FDFT1, FGGY, FKBP14, FKBP8, FLNB, FNBP1, FNBP4, FOXJ3, FOXK2, FOXO3, FRYL, G2E3, GALK2, GALNT6, GATA3, GATD1, GGNBP2, GIGYF2, GLO1, GMPR, GNAQ, GNB1,
GNPTAB, GOLGB1, GRB10, GYPE, HBA2, HERC2, HINT1, HIPK2, HIVEP1, HLCS, HMBS, HMGCR, HNRNPA1, HNRNPF, HOOK3, HPCAL1, HS2ST1, HSDL2, IARS1, IFNAR1, IGF1R, INPP5F, IP6K1, ITFG1, ITGB3BP,
JARID2, KDM6A, KEL, KIDINS220, KIF13A, KIF21A, KLF6, KLHDC10, KMT2A, KMT2C, KMT2E, KPNA4, KPNA6, KRT19, KRT8, KYAT1, LETMD1, LIN9, LLGL2, LMBR1, LPGAT1, LRBA, LRRFIP2, MACO1, MAEA,
MAP2K1, MAP2K5, MAP3K4, MAP3K5, MAP4, MAP4K3, MARCHF6, MARF1, MAST4, MBTPS1, MCM10, MCPH1, METTL16, MIB1, MICU1, MITF, MPHOSPH9, MRS2, MRTFA, MSI2, MSN, MTF2, MTFMT, MTPN, MTREX,
MYO1D, MYO9A, MZF1, NAA15, NAA25, NCAM2, NCKAP1, NCOA3, NECTIN2, NFATC2IP, NFATC3, NGLY1, NIBAN1, NKTR, NME7, NPHP4, NPLOC4, NR6A1, NRF1, NSD2, NSMAF, NSMCE2, NT5C2, NUMA1, NUP210,
OLA1, OSBPL8, OXCT1, P4HA1, PA2G4, PAN3, PARD3, PARD6B, PATJ, PAXBP1, PCCB, PCGF5, PCSK6, PDE3B, PDS5A, PEAK1, PGPEP1, PHC3, PHIP, PHYKPL, PI4KA, PIBF1, PIK3C2A, PIK3CB, PJA2,
PLCL1, PLEC, PLEKHA2, PMEPA1, PNISR, POFUT1, POLR2A, PPM1F, PPP1R15B, PPP2R2A, PPP6R2, PRC1, PRKAR1A, PRKRIP1, PRLR, PRMT3, PRPF8, PRPSAP1, PRR14L, PSMB5, PSMD11, PSMD8, PTBP3, PTPRF, PTPRJ,
RAB3GAP2, RAD51B, RAI14, RAP1A, RAPGEF2, RBM15, RC3H1, RC3H2, RCL1, REEP5, RIPOR3, RMDN3, RNASE3, RNF19A, RNF4, RNFT2, RNGTT, RORA, RPL15, RPL27, RPL34, RPL5, RPLP0, RPLP1, RPRD2,
RPS21, RPS3, RPS5, RPS6, RPTOR, RTF2, RUNX1, RYBP, S100A11, SAE1, SASH1, SDC3, SEC22A, SEC31A, SEL1L3, SEPHS1, SESN2, SFMBT2, SGMS1, SIL1, SLAIN2, SLC22A23, SLC24A3, SLC25A13, SLC39A11,
SLC7A1, SLC7A2, SLMAP, SMAP2, SMARCA2, SMG7, SMIM44, SMYD2, SMYD4, SNX6, SORBS1, SORCS1, SORT1, SOX6, SPAG9, SPAST, SPG11, SPTA1, SQLE, SQSTM1, SREBF2, SRGAP1, SRMS, SRSF4, ST8SIA6,
STAT3, STAT5A, STIM1, STRIP2, STXBP5, TACC1, TANC2, TARS1, TASP1, TBC1D23, TBC1D5, TBCA, TCF12, TENM1, TENT4A, TFCP2, THOC7, TMEM161A, TMEM164, TMEM192, TMEM41B, TMEM50B, TMEM59, TMOD3, TMSB10,
TNFAIP8, TNRC18, TNRC6B, TOP2B, TPD52L1, TPGS2, TPMT, TPT1, TRA2A, TRAPPC13, TRIB3, TRIM33, TRIQK, TRNAU1AP, TRPC1, TSC22D1, TSEN2, TTBK2, TUBB6, TULP4, TUT7, TYW1B, UBE2D2, UBE2E1, UBE2E3,
UBE2H, UBR2, UEVLD, UIMC1, UNC13B, UQCC1, UQCRH, URB2, USP21, USP32, UTP6, VAPB, VMP1, VPS13B, VPS53, VPS8, VRK1, VTI1A, WASF2, WASL, WDR4, WDR62, WDR70, WWOX, XBP1,
XIAP, XPR1, XYLB, YEATS2, YME1L1, ZC3HAV1, ZCCHC7, ZEB1, ZFPM2, ZFR, ZMIZ1, ZMYM2, ZNF217, ZNF346, ZNF367, ZNF562, ZNF573, ZNF609, ZNF652, ZNF654, ZNF789, ZYG11B, ZZZ3

Down-regulated or lower (499):
AAK1, AATF, ABCB7, ABCB8, ABCC4, ACTR3B, ADAM10, ADAR, ADGRB3, ADGRL1, AGAP3, AGO2, AGO3, AHCTF1, AHDC1, AHNAK, AK3, AMBRA1, ANK1, ANKIB1, ANKLE2, ANO10, ANTXR2, AP3B1, APOC1,
ARHGAP21, ARHGAP6, ARL13B, ASCC3, ASPH, ASPM, ATAD5, ATP11B, ATP13A3, ATP2B1, BBX, BCAT1, BCLAF1, BCOR, BDP1, BMP2K, BOD1L1, BRD4, BSG, CABIN1, CALR, CALU, CANX, CATSPERB, CAVIN1,
CBFA2T3, CBFB, CBR4, CCDC18, CCDC57, CCDC91, CCM2, CCNF, CCNI, CCNY, CCT3, CD55, CDC16, CDC25C, CDC42BPA, CDC42SE1, CDCP1, CDK12, CDK13, CDK5RAP1, CDK6, CENPE, CENPF, CEP170, CEP295,
CEP57, CEP85L, CERS6, CFAP20DC, CHD4, CLCN3, CLEC16A, CLIP1, CLOCK, CLTC, CMC4, CMTM4, CMTR1, COG8, COLGALT2, COMT, COX4I1, CSDE1, CSE1L, CTBP2, CTPS1, CTSC, CUTA, DCAF7, DCP2,
DCTN4, DDHD2, DDX56, DFFA, DHDDS, DHRS7B, DHX9, DIAPH1, DIS3L2, DLG1, DNAJC5, DNAJC7, DNMT3B, DOCK7, DOCK9, DYNC1H1, DYNC1I2, ECPAS, EIF1, EIF3I, EIF4G1, EIF4G2, EIF5B, ELAPOR2, ELOF1,
ELOVL5, EPRS1, ESCO1, EXOSC1, EZH2, EZR, FAM135A, FBXL13, FBXL18, FBXL2, FGF13, FHIT, FKBP5, FOXN2, FOXP1, FRS2, FTL, G3BP2, GABPB1, GALNT2, GAPDH, GATAD2B, GBE1, GFM1, GIPR,
GLUL, GOLGA2, GON4L, GOSR1, GPC5, GPCPD1, GRK3, GTF2F1, H4C8, HBG1, HBG2, HDAC1, HDGF, HDLBP, HEPH, HIC2, HLTF, HM13, HNRNPR, HNRNPUL1, HSP90AA1, HSP90AB1, HSP90B1, HSPA5, HSPG2,
HUWE1, IARS2, IBTK, IGBP1, IGF2BP3, ILF3, ILRUN, INO80D, INPP5B, IQGAP2, ISG20L2, ITGAV, ITGB1, JPT1, KAT6A, KCTD11, KCTD20, KIF14, KIF20B, KIF4A, KNL1, KPNB1, LAMP2, LCORL, LDHA,
LIN28B, LNPEP, LPIN2, LRIG2, LRP5, LRRFIP1, LUZP1, LYN, LYRM4, MACF1, MACROD1, MAD1L1, MAML1, MAN1A1, MAP1B, MAP3K14, MAP3K20, MAPK1, MAPRE2, MARCHF7, MARK2, MAST2, MBNL1, MBOAT7, MCEE,
MDN1, MED12, MED13, MED13L, MED15, MEIOB, MEIS2, MGA, MGAT5, MKI67, MLXIP, MRPS25, MTFR1, MUSK, MYO18A, N4BP2L2, NAP1L4, NAV1, NCK2, NDE1, NEK1, NEK7, NES, NF1, NFE2L2,
NFIA, NFX1, NIPBL, NLRP1, NMRAL1, NOP2, NOP56, NPEPPS, NR3C1, NUCKS1, NUP155, NUP160, NUP205, NUP214, ODF2, OGA, OGDH, ORAI2, OXNAD1, P2RX1, PABPC4, PAFAH1B2, PDE7A, PDE8A, PDIA3,
PDIA4, PDIA6, PFN1, PGRMC1, PGRMC2, PHACTR4, PHF19, PHF20, PHF20L1, PHF21A, PHTF2, PIKFYVE, PITPNA, PITX1, PKIB, PLEKHB2, PLIN4, PNKP, PPM1G, PPP2R5A, PPP2R5C, PPP2R5E, PPP4R3B, PPP6R3, PRELID2,
PRKCB, PRKCSH, PRKDC, PRMT9, PROC, PRPF40A, PRR11, PSMC2, PSME4, PTBP1, PTK2, PTMA, PTPN2, PTPRB, PTPRC, QKI, RAB3GAP1, RABEP1, RABEPK, RABGAP1, RABGAP1L, RAD51, RALY, RANBP10, RASSF3,
RBBP6, RBBP7, RBM20, RBM28, REV3L, RHOA, RHOBTB3, RHOT1, RLF, RNF213, RNF216, ROCK1, ROCK2, RPL18, RPL22, RPL28, RPL30, RPL35A, RPL37A, RPL8, RPS11, RPS12, RPS14, RPS2, RPS20,
RPS23, RPS6KA5, RPS8, RPSA, RRP1B, RSL1D1, RTF1, SACS, SBNO1, SCAF4, SCAF8, SCAI, SCFD2, SDCCAG8, SEC11A, SEC63, SELENOF, SERPINA2, SET, SETD2, SETD5, SFPQ, SIK2, SLA2, SLC10A7,
SLC16A1, SLC17A5, SLC19A1, SLC20A2, SLC25A16, SLC25A2, SLC25A21, SLC25A33, SLC25A36, SLC25A5, SLC2A13, SLC2A3, SLC30A7, SLC38A1, SLC39A10, SLC9A1, SLTM, SMARCA4, SMC1A, SMC4, SMCHD1, SMYD3, SNAP29, SNRNP200, SNRNP70,
SNRPD2, SNX29, SOCS5, SON, SPTLC1, SRGN, SS18, SSB, SSH2, SSRP1, ST3GAL1, ST7L, STARD4, STAT5B, STIL, STK24, STMN1, STRBP, STRN, STRN3, SUGP2, SUN1, SYNGR2, TAF15, TAGLN2,
TANK, TBC1D22B, TEX10, TFDP2, TFRC, TGFBR3, TGOLN2, TIMP1, TLN1, TMC6, TMEM184B, TMEM230, TMEM50A, TMPO, TNIK, TNPO1, TOP2A, TOP3A, TPR, TPST2, TPX2, TRAM2, TRAPPC8, TRIT1, TRPM7,
TRRAP, TTC28, TTC7B, U2SURP, UAP1, UBA6, UBE2G2, UBE2V2, UBE4A, UBE4B, UBR4, UBTF, UBXN2A, USP1, USP14, USP25, USP34, USP47, VCL, VCP, VEGFA, VIM, WDFY2, WDFY3, WDR27,
WDR33, WDR45, WNK1, WRN, XPO5, XPOT, XRCC2, YARS1, ZBTB11, ZBTB20, ZCCHC14, ZDHHC14, ZDHHC5, ZEB2, ZFP36L2, ZFYVE9, ZKSCAN1, ZMYND8, ZNF106, ZNF398, ZNF431, ZRANB3, ZSCAN5A, ZYG11A
